# Mpc Evs Myotubes GSE153248 1

Organism: Mus musculus
Source: Enrichr library RNAseq Automatic GEO Signatures Mouse
Set type: genes differentially expressed between conditions of a GEO RNA-seq study

Up-regulated or higher (250):
2900026A02Rik 6430548M08Rik Aatk Abtb3 Acaa2 Acss2 Actn2 Adamts20 Add2 Adgrg6 Adora2b Ahnak2 Alcam Alpk3 Amigo2 Angptl2 Ankrd2 Ankrd23 Ankrd50 Ano1 Anxa11 Apbb1ip Apcdd1 Apln Arhgap6
Arhgef10l Asb16 Atg9b Atp2a1 B4galnt3 Bcl2l1 Bex1 Bin1 Btc Cacna1s Camk2d Cap2 Casz1 Cd24a Cd276 Cd300lb Cd44 Cd53 Cdh13 Cdk18 Cdkn2b Cfap43 Cfap52 Cgnl1 Clic5
Cmya5 Col25a1 Col8a1 Coxfa4l3 Crmp1 Csgalnact1 Csrp3 Ctsg Defb36 Dhrs7c Disp2 Dnaaf9 Dock8 DUSP13 Dusp2 Dusp5 Dusp6 E2f6 Emp1 Enho Epha1 Eps8 Ereg Errfi1 Etv4
Evi2a Ezr F2r Fam171a1 Farp1 Fer1l6 Fgf9 Fhl3 Fhod3 Fndc1 Fosb Fosl1 Fry Fsd2 Galns Galnt6 Gcnt2 Glul Gm14117 Gpd2 Gprc5a Gzf1 Gzmd Gzme Hivep2
Hmga2 Hrc Hspa12b Hspb7 Htr1b Igfbp3 Il11 Il18rap Il1rap Il33 Il4ra Iqsec1 Irs1 Itga10 Itga9 Itpr3 Jag2 Kcnb1 Kcnk2 Kcnn3 Sco1 Klhl13 Klhl41 Krt18 Krt19
Lancl3 Lbh Lclat1 Ldb3 Limch1 Lmcd1 Lmod2 Lrp8 Lrrk2 Masp1 Mcpt8 Mef2d Mertk Mtmr10 Myh8 Myo18b Myoz2 Naip1 Nefl Nefm Ngef Nipal1 Nmt2 Notch1 Nr4a1
Nr4a2 Nr4a3 Nrbp2 Nrep Ntn4 Nudt4 Ociad2 Opn3 Oxct1 P4ha1 Palm3 Pbxip1 Pdlim2 Pdp1 Peak1 Pgap4 Pitx2 Pitx3 Plau Plaur Plec Ppargc1a Ppm1l Ppp1r3c Prelid2
Prkaca Prkag2 Prkar2b Prkcb Prrg4 Prune1 Ptprk Pygm Rapgef1 Reep1 Reep5 Reln Rftn1 Ripply1 Rnh1 Sc5d Cd36 Scg2 Scn3a Scn3b Sema3b Sema3e Sema6b Sema6d Sgcd
Sgms2 Spp1 Sipa1l1 Sirpa Slc14a1 Slc16a3 Slc2a4 Slc35f1 Slc8a1 Slpi Smpx Smtnl2 Sntb1 Socs5 Speg Srgap1 Srl Sspn Stc1 Steap3 Stim1 Tafa2 Tcap Tgfa Tgfb3
Thbd Tm4sf1 Tm6sf1 Tmem182 Tmem200a Tnc Tob1 Tpcn1 Trpm4 Tspan13 Tspan7 Ttc39b Twf2 Txlnb Unc13c Unc45b Usp28 Vav3 Vstm2b Wnk1 Wnt7b Zcchc24 Zfp365 Zfp462 Zfp503

Down-regulated or lower (250):
1700010I14Rik, 2810408A11Rik, Abcb1a, Acsl5, Actr3, Adora2a, Adtrp, Aebp1, Afap1l2, Ahr, Angpt4, Anxa4, Apobec3, Arnt2, Arrb1, Asb5, Asgr1, Atp2b4, Atp6v1g1, B2m, Bcas2, Bdkrb1, Bend5, Bgn, Birc3,
Bloc1s5, Bola1, Bst2, Ca13, Cacna2d3, Cacng4, Capg, Capn5, Cass4, Ccdc122, Ccn2, Ccn5, Ccng2, Ccz1, Cd1d1, Cd200, Cd47, Ces2c, Chchd2l2, Chd5, Cilp, Clec2d, Col12a1, Col1a1, Col1a2,
Col6a1, Col6a2, Col8a2, Cox16, Creb3l1, Csrp1, Csrp2, Cstb, Cthrc1, Cxcr4, Cxxc4, Cyp1b1, Cyp4v3, D630003M21Rik, Dlx3, Dmrt2, Dnase1l3, Dok4, Dpep1, Ecscr, Edn1, Eef2k, Egr2, Ehd3, Eif6,
Emilin1, Epb41l2, Erh, Erlin2, Evc2, Ext1, Fam219a, Fam3c, Fas, Fbxl8, Fcf1, Fkbp10, Fstl1, Gabrr2, Galk2, Gata3, Gdnf, Ghdc, Gjb3, Glis2, Gm16867, Gpr176, Grem2, Gsdmd, H2-D1,
H2-K1, H2-Q4, Heyl, Hivep1, Id2, Ier5, Ifngr1, Ift52, Igfbp2, Igfbp7, Igsf8, Ikbkb, Ikbkg, Il1r1, Il2rg, Inhbb, Inpp5k, Irf1, Irf5, Islr, Jag1, Kazald1, Kctd12, Kif7, Klf7,
Large1, Leprot, Lgals8, Lgr6, Lnx2, Lrp11, Lrrc17, Lrrc75b, Ltbp2, Lurap1l, Lxn, Lzts1, Mapk3, Marcks, Mc4r, Mcc, Mdfi, Mex3b, Mfsd1, Mmp14, Mmp9, Mras, Mylip, Naaa, Nfkb2,
Nipsnap3b, Nrg1, Nt5dc2, Nudt21, Nxf7, Optn, Id3, Osgep, P4ha3, Parp9, Pawr, Pde4d, Pdgfc, Peg10, Pgls, Phyhd1, Plekha2, Plekhj1, Plk2, Plpp1, Poll, Prep, Prr13, Prrx2, Psd,
Psme1, Ptgfrn, Ptms, Rab3d, Rbpj, Rcn3, Ret, Rgs3, Rgs4, Rhbdl3, Rigi, Rnd1, Rnf145, Rnf150, Rras, Rrm2, Samd14, Saxo6, Scube3, Selp, Septin5, Serpina3g, Serpine1, Sfn, Sh3d19,
Shc3, Skap2, Slc25a51, Slc38a10, Slc44a1, Slc6a15, Slc9a1, Smad6, Smad7, Smoc2, Smpdl3a, Smurf1, Snrpe, Snx1, Socs2, Spc24, Stab1, Stat1, Stat5a, Stmn1, Stmn2, Stx11, Tafa5, Tapbp, Tfcp2l1,
Thoc5, Timp3, Tjap1, Tm7sf3, Tmem176a, Tmem176b, Tmem50a, Tmem59, Tom1l1, Trmt112, Tspo, Ttc7, Twsg1, Ubald2, Ucma, Vegfc, Vgf, Vkorc1, Vwa5a, Wdpcp, Whrn, Xrcc5, Zdhhc18, Zfp511, Zfp703

Study: GSE153248
